Organism: Homo sapiens
Source: Enrichr library LINCS L1000 Chem Pert Consensus Sigs
Set type: genes differentially expressed after treatment with a drug or compound
Resource: https://maayanlab.cloud/sigcom-lincs/#/Download

Up-regulated or higher (246):
HSPA2, CD14, TBXA2R, UCP2, PLVAP, SH3TC1, SERPINA1, LPAR6, TXNIP, SELL, MN1, C3, TIMM9, CLDN7, DLGAP5, NID2, CCNC, IDH2, RPA3, SLC2A3, JUP, HMMR, CCL2, RSL24D1, CX3CL1,
ALOX5AP, PITX1, CKS1B, DEPTOR, PTX3, DCK, BTG3, SLC25A13, PIH1D1, NUSAP1, RPL26L1, ANP32B, MMP7, CALR, CXCR4, EVI2A, SYNE2, GAB2, EIF5, CA12, EIF3J, BLNK, DLK1, LAPTM5, SLC7A5,
TDO2, ADK, QPRT, EAPP, SORBS3, CNIH1, REG1A, HRG, NDUFB5, TXNDC9, DSE, KDELR1, ENG, CARHSP1, SAMSN1, STK3, INSIG1, COL5A1, IFITM2, NOTCH1, RCN2, LACTB2, PDE8A, POLE2, GOT1,
RFTN1, NPRL2, VSIG4, ATP2B2, ZFP36L2, JPT2, PDZK1IP1, RTN2, ECM1, EHD2, MAPK6, CALM3, NAB1, ELF3, CILP, MTUS1, ESR1, ATP2A3, SHB, PHTF2, CASP1, GNE, HSD11B1, UGT2B15, HTRA1,
FTH1, DOK5, YWHAH, IGFBP1, FRZB, PDLIM3, NOTCH3, ERBB4, ALPK3, NREP, VTCN1, F5, FOS, PPP1R3C, GATA6, PROM1, ENC1, BANF1, CAPN1, BIRC2, DAPK1, MB, LGALS4, SLN, TRAF3IP2,
COL11A1, GSTP1, XBP1, EDN1, CSF1R, COBLL1, SCG5, GSTO1, CHI3L1, TCEA1, TPM4, ETFA, CP, COX7A2L, KRT18, ZCCHC10, SLPI, OLR1, FTO, RHOB, OXTR, CASP10, E2F2, CYP2A6, CD200,
THBS2, GPX1, CLEC5A, ADM, LST1, CD34, PTS, CNOT4, FGFR3, NNMT, CRABP2, CDH16, RAD23B, HPRT1, GPRC5B, SNAI2, RGS10, HTR2B, CFI, CYBA, LCN2, MT1E, COMMD10, NRIP1, MMP11,
S100A8, DLST, WTAP, CA2, TIPARP, LSM5, HSD17B11, HSPG2, ALOX5, TM4SF4, SLC3A1, PCSK6, RCBTB2, LOX, ADA, THBS1, LYN, TFPI2, ANXA4, UCHL3, VAMP8, BACH1, VNN1, LYRM1, SCUBE2,
SULF1, RASGRP1, WWC1, GNA15, WT1, IFITM1, FLNC, PTP4A1, MAL, PTGIS, DEFB1, STK10, PCLAF, SLC43A3, CASP4, KYAT3, SLBP, ERP44, FGB, TEX10, TNFRSF4, DNAJB9, S100A14, RPS5, APBB2,
S100A9, MUC5B, RAB4A, DNTT, LYPLA1, NAT1, MRPL15, PRMT1, AKR1B10, AASDHPPT, PUDP, RBBP8, IL32, HLX, NR2F6, LRRC32, CTNND1, CRYAB, HNRNPA0, RGS4, DEPP1

Down-regulated or lower (246):
ACAA1, ACADVL, ADGRG2, ADRB2, AKAP8L, ALCAM, ALDH3A2, ALDH9A1, ANXA1, APLP2, APOD, AREG, ARGLU1, ARHGEF40, ATG4B, ATP1A1, ATP6V0E2, ATP8A1, BEX1, BMP7, BTN3A1, C2CD2, CADM1, CALCA, CAPRIN2,
CASP7, CAST, CAVIN2, CCDC92, CCL18, CCN3, CCNA1, CCNL2, CD46, CD99, CDH19, CDK5RAP3, CES1, CHRDL1, CKAP4, CLDN1, CLGN, COCH, COL9A3, CPVL, CRYBG1, CST3, CTBP2, CTTN, CXADR,
CYP26B1, CYP4B1, DAXX, DCBLD2, DDX3Y, DDX5, DUS1L, DUSP6, EDN3, EIF1AY, EIF4G1, ELOVL4, ENAH, ENPP4, EPS8, EXOC2, EXOC7, F13A1, FADS3, FAM50A, FGF13, FOXJ3, FXYD3, GABBR1, GAS1,
GMDS, GNAL, GNPTAB, GOLGA8A, GPC3, GPD1L, GPER1, GPM6B, GSN, HERC6, HOXC6, HPGD, HSPB8, IDH1, IDH3B, IGFBP5, ISCU, ITPR3, KDM3A, KDM5D, KHDC4, KIAA0930, KIF5B, KLF4, KLK2,
KRT13, LAMP3, LGR5, LPL, LRBA, LRP10, LRP4, LRRFIP1, LUC7L3, LYST, MAF, MAGEA11, MAP2K6, MAPK13, MGP, MIA, MSMB, MSRA, MT1M, MX2, NAAA, NEBL, NEDD9, NEFH, NETO2,
NKTR, NLGN4X, NR2F1, NRN1, OAS1, OAS3, OGT, OLFM1, OPHN1, OTUD3, P2RY14, P4HTM, PAK1, PARM1, PARP8, PBX1, PCDH9, PCSK2, PEBP1, PEG10, PENK, PFKP, PGC, PHKA2, PINK1,
PLCB1, PLCB4, PLEKHA5, PLOD2, PLXDC1, PLXNA1, PMEPA1, PMP22, PNISR, PNN, POSTN, PPARG, PRKAR2B, PRKCB, PSMD10, PTGER4, PTK2, PTN, QPCT, RADX, RBM6, REEP1, RFX5, RNF128, ROBO1,
RPL10, RPS4Y1, RSRP1, RUNX3, RUSC1, S100B, SAMHD1, SAMM50, SCD5, SCPEP1, SEL1L3, SELENOP, SEMA3A, SEMA3C, SERPINB5, SERPINB6, SERPINE2, SFRP1, SFTPA2, SGPL1, SHC1, SLC26A2, SLC26A3, SLC5A6, SLC6A6,
SLIT2, SNCA, SNX1, SPATA20, SPOCK1, ST3GAL5, ST6GALNAC2, STAT6, STK25, STUB1, STX3, SYT1, TAP1, TARBP1, TBX3, TCTA, TENT5A, TFF3, TGFBR2, TGFBR3, TGM2, THOC2, TMEM131, TMEM164, TMSB15A,
TMX4, TNC, TNFSF10, TPPP3, TPSAB1, TPSB2, TRIB2, TRIM22, TSPAN8, TSPYL2, TUBB2A, TUBB2B, TYRP1, UCHL1, UPF3B, UPK1B, VAMP1, VCL, ZMAT3, ZNF589, ZNF652

Gene list: Coumophos
